ZNF646
Homo sapiens, CM4AI KOLF21J CRISPRi Gene Perturbation Atlas, Harmonizome

Up-regulated genes (196):
SPOCK2, FER1L6, OR4D9, ICAM4, RBM24, ADAMTS9, COL17A1, FAM240A, OR2B6, C1orf53, TTLL2, MAP3K7CL, GAD2, HEPN1, SOX21, TRPV3, CLDN22, TNMD, NKX2-4, KLK4, CRYGN, GNAI2, CDH22, WEE2, CPB2,
GJB4, CPEB2, HTD2, NDRG2, EXOC1L, PLA2G2C, CD79A, ICAM1, PCDHGB7, GAGE10, SPACA5, MBD3L3, PRDM6, APOL3, S100Z, SPMIP7, LGSN, FOXD1, KIF21B, TMEM236, CFAP299, WDR93, TLDC2, RGL4, ING2,
TAMALIN, ZC3H12A, ZNF534, LTF, TIGAR, OVCH2, MSANTD1, SLC15A1, CHIT1, HOXD11, PTGER1, RPTOR, AGXT2, LAMB4, ABCC9, VSTM1, SPDYE11, CDK20, CD93, ABHD5, BAG4, ADAM2, IRF2, CFAP45, MST1,
SLC6A17, SLCO3A1, ARNT, RGS4, LRRC63, SAAL1, DLK2, C15orf62, SAMD15, MYMK, CAMK2B, S1PR5, SMIM17, DRC7, SLC40A1, PCDHB8, C3AR1, HSD17B6, CPA5, BTC, WFDC6, NOL6, MS4A15, ISLR, SLC31A2,
SUSD2, GNG5B, FATE1, TNFSF15, GOLGA3, RCAN1, SIAH3, ANO3, PSG3, SLC6A7, RSPH10B, MEIG1, ANGPTL6, ALOXE3, TMEM276-ZFTRAF1, TMPRSS7, ZAR1L, SLC16A8, ALDH4A1, LGR6, PSKH2, MEI1, CARD16, PCDHB13, DISP1,
FUT5, AFDN, CCL15, ZNF835, WDR36, AQP7, GPR162, SELP, MYBL2, SLC6A2, SGCZ, FIMP1, UPB1, AOC3, DMTN, CLCNKB, TRAM1L1, NPM2, SLC12A3, GALNTL5, CRHR1, NUTM2D, STAP2, DQX1, EXTL1,
ABCC5, TAS2R9, CYP4F22, C1orf167, STYX, PGGHG, VIT, ADH1A, SPMIP10, ATAD2B, GJB1, ALDH18A1, POTEJ, UBE2NL, BCL2L15, GOLGA8K, ADAMTSL2, DEUP1, TOMM20L, PDE6C, ITPKA, TVP23B, CBLN3, CCDC154, CGB3,
RSAD2, SLITRK1, PRSS54, TMEM86A, TMEM213, WDPCP, PGLYRP2, SAXO3, ZFP92, NOG, C12orf42, TNNI2, IRX5, DUSP3, INO80, H2BC8, ZPLD1, CES3, RTN3, MEIKIN, FOXC1
